Organism: Homo sapiens
Source: Enrichr library LINCS L1000 Chem Pert
Set type: genes differentially expressed after treatment with a drug or compound
Resource: https://clue.io/

Up-regulated or higher (22):
- ABCA5 (ATP binding cassette subfamily A member 5)
- ABCA6 (ATP binding cassette subfamily A member 6)
- ANKRA2 (ankyrin repeat family A member 2)
- ARID1A (AT-rich interaction domain 1A)
- ASPH (aspartate beta-hydroxylase)
- BATF (basic leucine zipper ATF-like transcription factor)
- C5 (complement C5)
- CD3E (CD3 epsilon subunit of T-cell receptor complex)
- CLCN7 (Cl-/H+ antiporter 7)
- COCH (cochlin)
- DICER1 (dicer 1, ribonuclease III)
- DSG2 (desmoglein 2)
- EPHA3 (EPH receptor A3)
- GAL (galanin and GMAP prepropeptide)
- GJB5 (gap junction protein beta 5)
- H3C11 (H3 clustered histone 11)
- NALF2 (NALCN channel auxiliary factor 2)
- NAXD (NAD(P)HX dehydratase)
- PTK2B (protein tyrosine kinase 2 beta)
- RFX1 (regulatory factor X1)
- SMC1A (structural maintenance of chromosomes 1A)
- XK (X-linked Kx blood group antigen, Kell and VPS13A binding protein)

Down-regulated or lower (7):
- IL16 (interleukin 16)
- EPS8 (EGFR pathway substrate 8, signaling adaptor)
- PMP22 (peripheral myelin protein 22)
- MTCL1 (microtubule crosslinking factor 1)
- B4GALT4 (beta-1,4-galactosyltransferase 4)
- APOBEC3A (apolipoprotein B mRNA editing enzyme catalytic subunit 3A)
- H3C12 (H3 clustered histone 12)

Gene set: CPC016 A375 6H-n-benzylnaltrindole hydrochloride-10.0
